CPC005 VCAP 24H-sc 19220-10.0
Homo sapiens, Enrichr library LINCS L1000 Chem Pert

Set type: genes differentially expressed after treatment with a drug or compound
Resource: https://clue.io/

Up-regulated or higher (14):
ADGRE5, AKT1, ANGPT2, ASGR2, CD6, CRB1, DDX3X, FOS, GATA3, IL6ST, MAN2B1, MPC2, SMARCA4, SMYD3

Down-regulated or lower (18):
ADD3, ALDOC, ANKRA2, ATP2B1, CACNB2, CADM4, CHRNA5, DTX2, IFNW1, IL22RA1, KLHL26, LMX1B, NOS2, NOX4, NRG1, POLB, SNHG20, TM2D3
